Organism: Homo sapiens
Source: Enrichr library LINCS L1000 CRISPR KO Consensus Sigs
Set type: genes differentially expressed after knockdown, knockout, mutation or overexpression of the named gene
Resource: https://maayanlab.cloud/sigcom-lincs/#/Download

Up-regulated or higher (246):
ACAT2, ACP6, ACSM3, ADD3, ADH5, ADORA2B, AK4, AKAP12, AKR1A1, AKR1C3, ALDH1A1, AOC1, APOC1, APOC2, ARG1, ARPP19, ASH2L, ATP10B, ATP5PD, B4GAT1, BAMBI, BBOX1, BCL2A1, BHMT, BIRC5,
BPHL, BPI, BRCA1, C1QBP, CA12, CALB1, CALM3, CCL20, CCNA2, CD200, CD300A, CD59, CD9, CDC20, CDC42, CDCA4, CDKAL1, CDX1, CEACAM8, CEMIP, CETN2, CFI, CHEK2, CIAO3, CLCA1,
COA3, COG2, COX7A2L, CRYL1, CST7, CSTA, CXCL1, CXCL12, CXCL3, CXCL8, CYP3A5, CYP4F2, CYP4F3, CYP51A1, DCK, DCTPP1, DCXR, DEFA4, DHCR24, DHRS3, DIRAS3, DKK1, DLGAP5, DLK1, DOK5,
DPEP1, DPH5, EAF2, ECI2, EDN1, EIF3I, EIF4EBP1, ELF3, ELOVL2, ERAP2, F2R, F2RL1, FABP1, FAM162A, FAM171A1, FAR2, FCGBP, FGFBP1, FGFR4, FST, FXYD2, GBA3, GCA, GINS1, GJA1,
GLDC, GLO1, GLUL, GMDS, GNG4, GNG7, GPA33, GPX2, GSTO1, GYPC, HBB, HLA-DOB, HMGCR, HMMR, HPGDS, HS1BP3, HSD11B2, HSD17B8, HSPB1, HTRA1, ICAM2, ICAM3, IDH2, IFITM2, IFRD2,
IFT46, IFT52, IGFBP1, IGFBP2, IGFBP5, IL7, IPO13, ITGAE, JPT2, KLRB1, KRT20, LACTB2, LAGE3, LCN2, LCP2, LEFTY1, LGALS4, LSM2, LTF, LYRM4, LYVE1, LYZ, MAGEA3, MAL, MDK,
MGAM, MIF, MIPEP, MLF1, MLX, MMP8, MMP9, MUC2, MYRIP, NDUFB5, NOX1, NPRL2, NQO1, NQO2, NSG1, NTS, NUSAP1, OPHN1, PAFAH1B3, PAH, PCK1, PCYT2, PECR, PGLYRP1, PI3,
PIMREG, PIPOX, PITPNC1, PLPBP, POLE2, PPP2R3C, PRG2, PSMB3, PSPH, PTGS2, PTPRZ1, PTX3, RABEPK, RARRES1, RCAN1, RFC2, RGS4, RNASEH2A, RNASET2, RNF144A, RPA3, RPL14, RPL36, RPP40, RPS4Y1,
RPS5, RRAGA, RRS1, S100A12, S100A7, S100A8, S100A9, S100B, SCML1, SCNN1A, SDHAF3, SERPINB6, SERPINB9, SIGIRR, SIRT5, SIVA1, SLC17A3, SLC27A2, SLC2A4RG, SLC3A1, SLC5A6, SMAGP, SNCA, SNRPD2, SPINK4,
SRPRB, SSR1, STAR, STEAP1, SULT1B1, SURF1, TIMM22, TMEM14A, TMEM14B, TMEM176A, TMEM38B, TMT1A, TNFRSF11B, TPX2, TRIB2, TUBB2A, UGT2A3, UGT2B28, UQCRC1, VCAM1, ZNF395

Down-regulated or lower (241):
RGS16, RTN2, NIT1, PTN, TENM3, FGF13, WASHC4, SCAF11, NFIB, BAZ2A, RBM34, STIP1, SCGB2A1, FZD2, TACSTD2, LEF1, SOX4, PEG10, AQP1, TNS1, HSPA1A, FNBP1, IGF2R, OBSL1, FABP4,
SNX1, EGFL6, IFI27, MX1, CXCL9, SLC24A3, ACTC1, MXRA5, ALDH7A1, RNF4, IGF1, GNG11, TTN, SEMA3C, NOTCH2NLA, NOTCH2, PSCA, MEX3C, DUSP7, RET, PLXNB2, LY6E, PAFAH1B1, PARP8, HSPB8,
ID1, CALCA, DUSP6, GNAS, HMOX1, SLC38A1, ASNS, ZCCHC2, SLC30A1, SCUBE2, TFAP2C, IFI44, AKAP8, PRRC2C, LGALS3BP, NBPF10, PDGFC, KIF5B, AKAP17A, TCTA, FBLN1, MYO10, VPS4B, KANK2, SLTM,
ARHGEF3, CHN1, TAGLN, BASP1, AMIGO2, CPB1, MMP2, NAV2, LAMP1, ZBTB35, FBXL12, COL14A1, LAMB3, GBP1, NEFH, TGM2, EEF1A2, STAT6, ZNF12, RAPGEF2, ELF4, TRIO, SCG5, ARHGAP17, MARF1,
FMOD, MFAP5, LYST, RASA4, SYCP2, MEIS1, TMPRSS3, GSN, MAP7, TNNC1, JMJD1C, DUSP5, SMARCC2, HSPA9, GRIA2, NPC1, BRD2, LAP3, GOLM1, IGF2BP3, CADM1, ARHGAP44, CCN1, KRT14, HECA,
EGR2, CXCL10, MATN2, PODXL, SLC39A6, PLXNC1, COL16A1, DNAJA3, SMAD7, WDR7, ISG15, SLC16A6, PCDH17, TSPAN13, TENT5A, ADAR, PBX1, SLIT2, ANOS1, RAB9A, CDIPT, KDR, VAMP1, OLFM1, GAREM1,
BST2, APLP2, DUSP10, DOCK9, EFR3A, MYC, TGFBI, KRT17, DDX3X, ADO, CXCL11, TYMP, MGLL, ARHGEF7, GALNT7, ADGRG2, SIK3, CYP4B1, NOAZFP, ZNF532, SLC7A5, EGR1, VCL, FZD10, CD40,
SOX11, EIF4G1, ENTPD4, HAUS3, RHOBTB3, IRS2, TCF4, GOLGA8A, STK26, SCGB1D2, COL11A1, SERTAD2, SLC20A1, CDKN1A, IFIT1, TRIM22, CYB5R2, PNN, DCLK1, ANXA5, LIMCH1, FNDC3B, KRT7, MBP, MET,
HK2, FN1, CKM, ZNF638, FAM193A, EDNRA, ARNT2, YY1AP1, LUM, WASL, RGS5, PHACTR2, IDO1, IFI44L, SSBP2, PEA15, IRS1, CSAD, SETBP1, CLU, STXBP2, HSPA4, PBX3, BRD4, AMOTL2,
HSPA6, DMXL2, TIMP1, DPT, REEP1, EPB41L3, SEMA6A, COL15A1, VLDLR, ASPN, GREM1, SIDT2, TNFRSF10B, MPPED2, SIK1, MAN2A1

Set: CLEC12A
